Set: Genes Up-Regulated In Mbnl2 Binding Sites In Hippocampus From Myotonic Dystrophy 2 Patients Vs Healthy Controls GSE68890
Species: Mus musculus
Database: Enrichr library HDSigDB Mouse 2021
Study: GSE68890
Set type: gene signatures collected for Huntington's disease research
Resource: https://www.hdinhd.org/

Genes (12):
Hdgfl1 Hif3a Map3k4 Mecom Nlrc5 P2rx7 Pstpip1 Rpl5 Slc25a27 Slc30a7 Sos2 Trex1
